# AIF1L

Organism: Homo sapiens
Source: CM4AI KOLF21J CRISPRi Gene Perturbation Atlas, Harmonizome

Up-regulated genes (222):
NNMT, NTSR2, SH3YL1, HBZ, TNFSF10, ABCA6, SDCBP, ANKRD20A1, SAPCD1, CCDC159, OR51L1, ERAP2, LAPTM5, LY6G5C, FGF17, ASB15, NXNL1, THSD1, IFITM5, CARD9, VCX2, SIM2, FAM240C, SLC6A20, C20orf202,
LTBR, MS4A8, KLHL41, FAHD2A, SYCE1L, CNTF, SLC22A1, ERMN, DPP9, CH25H, SLCO2B1, FBXL15, RD3, SERPINB8, LOC122319696, C22orf31, TMEM9B, SCN10A, GPATCH8, DNAI7, PERM1, RPSA, PARG, LRRC31, GUCA1C,
NOTCH3, TPRX1, DEFB1, GAST, PCDH8, TMEM150B, BCL2L15, WDR20, MS4A6E, CRTAM, MYOC, GH2, CAMP, PDILT, ASB12, HHATL, GNG13, ADRB1, SNX20, LIPK, NYX, EHBP1L1, ANKRD36B, BANF2, CSAG3,
LVRN, FPR3, CLCA1, RGSL1, CCL5, RBBP8NL, DNAJC8, PHACTR3, SIGLEC11, OLAH, TNFRSF13B, PF4V1, MT1HL1, IL23R, UQCRH, STXBP4, TUBB3, CERKL, PATE3, FAM9B, TMEM276-ZFTRAF1, FGF10, FITM1, GCC2, CST7,
SHCBP1L, CELA3B, CNGB1, NTN5, ADIRF, EHD3, ZPLD1, SPINK7, TNFRSF11A, RHOJ, APOL6, RBM45, SDSL, CACNG1, DYNC1H1, CNR2, TRPC5OS, TBC1D21, TTC23, LTK, P2RX3, PNLIPRP2, GAGE2A, CRYBA1, CNGA4,
ELOA2, OGT, DSPP, CEACAM8, TPH1, MTUS1, SIGLEC7, GBP3, HS3ST6, AANAT, EMX2, GPR52, HMGCS2, AOC1, DBX2, OR3A1, SOSTDC1, SP7, MMP13, OGA, WDFY4, SLC34A1, FAM161B, RPL7A, SCNN1B,
NLRP5, GPT2, SMIM34, SSBP1, SPMIP10, MST1, EIF2S1, IQCN, ISL1, ARPC1B, SLC22A11, GPR84, PLIN1, MUC5B, CHST5, PLPBP, TRIM29, KLK11, IGLON5, P4HB, SPMIP9, KBTBD12, LRRC74B, H2BC1, CHIT1,
DIRAS2, OR2J2, TUBA3E, CYP3A4, SERPINC1, HBA2, PRODH2, TBX21, DND1, ERVK3-1, FAM180A, PGR, SAMD1, NXPE1, METTL24, BAZ2A, TRPM1, PRMT2IP, GOLGA8J, ST6GALNAC3, MIOX, ACTG2, SLC13A1, NEU4, FOXG1,
DAO, APOH, CLEC6A, PPP1R3G, ATXN3, DEFB108B, EML2, FHL5, PSMA5, LMX1A, MOGAT1, ABCA4, MUC13, OR14A2, GPR151, TEX13A, FMO2, GRIA2, LYZL4, PLPP6, DNAAF6, PLA1A
